Organism: Homo sapiens
Source: Harmonizome dataset LINCS L1000 CMAP Signatures of Differentially Expressed Genes for Small Molecules
Set type: small molecule perturbation
Association: gene-small molecule associations by differential expression of gene following small molecule perturbation
Measurement: gene expression by L1000 assay

Increased expression (77):
1060P11.3, ARHGEF2, ARMCX1, ASNS, ATF4, BAG3, CAMK2N1, CD24, CDKN1B, CHAC1, CHORDC1, CXCL2, CXCL5, DAB2, DDIT3, DNAJB1, DNAJB9, DNAJC3, EDEM1, EFNB2, EMX2, FAM13A, FKBP14, FOLR1, FXYD2,
G0S2, GARS1, GFPT1, GLRX, HERPUD1, HMOX1, HSP90B1, HSPA13, HSPA1A, HSPA6, HSPA8, HSPH1, HYOU1, ICAM1, IFRD1, KDELR3, LIMCH1, MANF, MARCKS, MGLL, NOVA1, NUPR1, OLR1, PAN2, PAPSS2,
PDE4DIP, PLPP3, PMAIP1, PPP1R15A, PSAT1, PTGS2, RAD9A, RARRES1, SDF2L1, SEC24D, SEC31A, SEMA3C, SERP1, SLC16A4, SLC35B1, SLC38A1, SLC7A11, SRC, SUCO, TCEAL9, TCN1, TNFAIP6, TNFAIP8, TRA2A, TRIB3,
UGDH, XBP1

Decreased expression (31):
PFN2 RNH1 CCND2 RGS2 CCN1 EGR3 PRDX2 MYBL1 FGFR3 RRS1 TNC AREG DMD JADE2 STAR ZFP36L2 WEE1 TMEM158 FKBP5 HBB LEF1 IGFBP2 TIPARP IL32 GSTM3
S100A10 CFI PDGFA TFAP2C GJA1 PTPRZ1

Gene set: BRD-A19500257_geldanamycin_HME1_3_h_3.33_um
